Gene set: RP11-611E13.2-ASO_G0257815_01-DEGs
Species: Homo sapiens
Database: Enrichr library FANTOM6 lncRNA KD DEGs
Set type: genes differentially expressed after knockdown, knockout, mutation or overexpression of the named gene
Resource: https://fantom.gsc.riken.jp/6/

Up-regulated or higher (37):
- IGFBP7 (insulin like growth factor binding protein 7)
- PGRMC1 (progesterone receptor membrane component 1)
- MLLT11 (MLLT11 transcription factor 7 cofactor)
- PLAA (phospholipase A2 activating protein)
- PRSS35 (serine protease 35)
- PIR (pirin)
- MAPRE3 (microtubule associated protein RP/EB family member 3)
- THBS1 (thrombospondin 1)
- SLC45A1 (solute carrier family 45 member 1)
- NR2F1 (nuclear receptor subfamily 2 group F member 1)
- NEFM (neurofilament medium chain)
- JOSD2 (Josephin domain containing 2)
- LRFN3 (leucine rich repeat and fibronectin type III domain containing 3)
- ABHD4 (abhydrolase domain containing 4, N-acyl phospholipase B)
- RBMS2 (RNA binding motif single stranded interacting protein 2)
- VSIR (V-set immunoregulatory receptor)
- TMEM119 (transmembrane protein 119)
- ASS1 (argininosuccinate synthase 1)
- SEMA6D (semaphorin 6D)
- TMEM45A (transmembrane protein 45A)
- KIAA0930 (KIAA0930)
- B4GALNT1 (beta-1,4-N-acetyl-galactosaminyltransferase 1)
- BHMT2 (betaine--homocysteine S-methyltransferase 2)
- FBXO44 (F-box protein 44)
- SLC45A4 (solute carrier family 45 member 4)
- PNRC1 (proline rich nuclear receptor coactivator 1)
- BLVRB (biliverdin reductase B)
- GABARAPL1 (GABA type A receptor associated protein like 1)
- SLC7A8 (solute carrier family 7 member 8)
- TMEM26 (transmembrane protein 26)
- MFAP4 (microfibril associated protein 4)
- CCNI (cyclin I)
- EPDR1 (ependymin related 1)
- CCDC126 (coiled-coil domain containing 126)
- PRNP (prion protein (Kanno blood group))
- ECE2 (endothelin converting enzyme 2)
- CDC42EP5 (CDC42 effector protein 5)

Down-regulated or lower (52):
- ARHGAP18 (Rho GTPase activating protein 18)
- XRCC3 (X-ray repair cross complementing 3)
- GANC (glucosidase alpha, neutral C)
- ECT2 (epithelial cell transforming 2)
- DLEU2 (deleted in lymphocytic leukemia 2)
- TOP6BL (TOP6B like initiator of meiotic double strand breaks)
- NKX3-1 (NK3 homeobox 1)
- NT5DC3 (5'-nucleotidase domain containing 3)
- LOC124904154 (uncharacterized LOC124904154)
- ATP6V0A2 (ATPase H+ transporting V0 subunit a2)
- RMI1 (RecQ mediated genome instability 1)
- BATF3 (basic leucine zipper ATF-like transcription factor 3)
- TIMMDC1 (translocase of inner mitochondrial membrane domain containing 1)
- AASS (aminoadipate-semialdehyde synthase)
- SEMA3C (semaphorin 3C)
- ERFE (erythroferrone)
- CDC25A (cell division cycle 25A)
- CLSPN (claspin)
- ERC1 (ELKS/RAB6-interacting/CAST family member 1)
- AFDN (afadin, adherens junction formation factor)
- SLC39A11 (solute carrier family 39 member 11)
- NGF (nerve growth factor)
- KIF4A (kinesin family member 4A)
- SNHG1 (small nucleolar RNA host gene 1)
- KIF4B (kinesin family member 4B)
- MRPS28 (mitochondrial ribosomal protein S28)
- RASA1 (RAS p21 protein activator 1)
- PALS2 (protein associated with LIN7 2, MAGUK p55 family member)
- PRANCR (progenitor renewal associated non-coding RNA)
- PPP2R5C (protein phosphatase 2 regulatory subunit B'gamma)
- EBF1 (EBF transcription factor 1)
- CACNA1A (calcium voltage-gated channel subunit alpha1 A)
- RPTOR (regulatory associated protein of MTOR complex 1)
- HDAC6 (histone deacetylase 6)
- PBRM1 (polybromo 1)
- CAP2 (cyclase associated actin cytoskeleton regulatory protein 2)
- RTN4 (reticulon 4)
- ATL2 (atlastin GTPase 2)
- FES (FES proto-oncogene, tyrosine kinase)
- TONSL (tonsoku like, DNA repair protein)
- CCDC183-AS1 (CCDC183 antisense RNA 1)
- MAGI1 (membrane associated guanylate kinase, WW and PDZ domain containing 1)
- SRBD1 (S1 RNA binding domain 1)
- SCN5A (sodium voltage-gated channel alpha subunit 5)
- PCF11 (PCF11 cleavage and polyadenylation factor subunit)
- MICB (MHC class I polypeptide-related sequence B)
- SLC7A5P1 (solute carrier family 7 member 5 pseudogene 1)
- RAD54B (RAD54 homolog B)
- PSMD4 (proteasome 26S subunit ubiquitin receptor, non-ATPase 4)
- RTKN2 (rhotekin 2)
- ARID2 (AT-rich interaction domain 2)
- TACC3 (transforming acidic coiled-coil containing protein 3)
